# UNC-1999

Organism: Homo sapiens
Source: Harmonizome dataset LINCS L1000 CMAP Chemical Perturbation Consensus Signatures
Set type: small molecule perturbation
Association: gene-small molecule associations by differential expression of gene following small molecule perturbation
Measurement: gene expression by L1000 assay

Increased expression (60):
INSIG1 ALDOC MSMO1 FDPS HMGCS1 BNIP3 FDFT1 DHCR7 SCD NSDHL LSS FADS1 CYP51A1 HSD17B7 IDI1 DHCR24 SQLE SC5D MVD PNPLA3 DHRS7 ACAT2 SREBF2 SLC2A6 ERG28
P4HA1 PANK3 INSIG2 LPIN1 LPCAT1 LDLR AK4 HK2 FAF2 SQSTM1 TCTA MVK SLC75A1 TRIB3 CASP2 MXI1 FGFBP1 ABHD6 PHLDA2 IDH1 PGK1 MYO1B RAB8A HILPDA PFKFB4
SCARB1 HMGCR TSPO LRP8 NPC1 GNE BNIP3L TXNRD1 MAMLD1 ATP6V0E1

Decreased expression (15):
COPS7A EFHC1 CEP290 PLCL2 DDB2 EIF2B3 DIRAS3 CEP83 STX18 JADE1 AARSD1 TRIT1 DPH5 RPL37A ARL3
